Ixazomib citrate_HT-29
Homo sapiens, Harmonizome dataset Tahoe Therapeutics Tahoe 100M Perturbation Atlas

Ixazomib citrate perturbation in HT-29 cell line (Tahoe Therapeutics)

Set type: drug perturbation
Association: gene-drug perturbation associations by differential expression of gene following drug perturbation
Measurement: gene expression by RNA-seq

Increased expression (100):
HSPH1, TPT1, TXNRD1, HSP90B1, RPS3, DNAJC3, HSP90AB1, TAF1D, HSPA5, PCDHB16, RPL9, SLC7A11, HYOU1, RB1CC1, PSMD1, RPLP0, PSMD12, RPL35A, TNPO1, PDIA4, RPL12, RPL11, GCLM, GOLGA4, PPP1R15A,
ECPAS, AREG, SLC25A5, MYL12B, NPM1, SEL1L, HERPUD1, PSMA7, BAG3, UBQLN1, DNAJC2, B2M, BRD2, NAP1L1, PGM3, TMF1, ATP5F1E, FAM219A, CCDC186, PSMD11, KDM3A, UFD1, PSMD14, RBM25, DNAJB9,
USP47, DNAJC25, NFXL1, POMP, COPB1, VIM, OGA, IFIT3, ADAM17, RPL7, RPS24, TMED2, SPSB1, TMED9, NTN4, SUCO, MT2A, PHLDA2, CLPTM1L, ZFAND5, DNTTIP2, KIF1B, PSME4, MAP1LC3B, EREG,
SLMAP, PSMA4, TXNL1, EIF5B, CREBRF, SKP1, DNAJB1, ISG15, GOLT1B, GLS2, CRY1, DHX29, ZFC3H1, EIF3E, DCBLD2, DNAJB11, STK17A, NCKAP1, ARHGAP29, HSPA1A, ZC3HAV1, RSL1D1, BRD4, SRP72, TBC1D23

Decreased expression (100):
SLC12A2, SAMD12, MYH14, NDRG1, GMDS, ACTN4, AHNAK, CCSER1, ANXA2, SLC45A4, EZR, LYZ, CYP3A5, FRY, ZBTB20, PTK2, NAALADL2, FTL, AGAP1, TBL1XR1, ITPKC, FNDC3B, NECTIN2, SNTB1, DGKH,
SLC2A1, STK24, MAML3, ETV6, KRT20, LMO7, PTPRK, ABCC3, CD55, TRAPPC9, PRELID2, DIAPH2, IMMP2L, MYO1E, PATJ, GCNT3, FTH1, WASF2, BAIAP2L1, PRKN, SCD, B4GALT5, PDE4D, MBNL1, KRT8,
TJP1, KLF3, NSMCE2, CTBP2, LPP, FAT1, WWC1, NF1, ZMYND8, PITPNC1, EIF4G3, PCED1B, ANXA11, YWHAZ, ACACA, TMEM123, ST3GAL1, PICALM, EXOC4, BPTF, DNM2, ATXN1, RHPN2, PAN3, MECOM,
NIBAN2, SERPINA1, EPS8, ST14, SMAD3, TRPS1, PKM, RNF213, ATP1B1, ASAP2, TMC5, LRBA, POF1B, JUP, SIPA1L3, UTRN, CAMK2D, SEMA4B, PTPN12, PKP4, TCF12, TMTC2, BCAS1, MLLT3, MAML2
